fluoxetine mus musculus gpl1261 gse35765 chdir
Mus musculus, Enrichr library Drug Perturbations from GEO 2014

Study: GSE35765
Set type: genes differentially expressed after treatment with a drug or compound
Resource: http://www.ncbi.nlm.nih.gov/geo/

Up-regulated or higher (158):
2900097C17RIK, Acp1, Ahcyl1, Apcdd1, Arf6, Arl2bp, Atp2b1, Atp5me, Atp5pb, Atp5pd, Bc1, Bnc2, C330006P03Rik, Camk2n1, Camkk2, Cdk16, Cdk2ap1, Cks1b, Clic4, Cox6a1, Cox6c, Cplx2, Crabp2, Cryab, Ddit4,
Ddx3x, Dnajb1, Dynlt1b, E430024C06RIK, Ecrg4, Eef1b2, Egr3, Eif5a, Ewsr1, Fam120a, Foxc2, Foxd1, Fscn1, Fus, Gjb2, Glrx3, Gm10269, Gm16409, Gm2710, H2bc21, H3f3b, Hba-a1, Hba-a2, Hbb-bs, Higd1a,
Hmgb1, Hmgn1, Hpcal4, Hsp90aa1, Ifi35, Igfbp4, Jund, Kbtbd11, Klf4, LOC100044627, Mdh1, Mdh2, Mgp, Mrpl51, Mtpn, Ndufa5, Ndufb9, Ndufs8, Nedd4, Nefl, Nme2, Cnp, Nr1d2, Nsmf, Nucks1,
Nupr1, Pabpn1, Pam16, Park7, Pja1, Pkp4, Ccn3, Prdx1, Mbp, Prpf19, Psmb3, Psmc2, Rac1, Rbbp4, Rbp1, Rdx, Rfk, Rn18s, Romo1, Rpl10, Rpl11, Rpl13, Rpl13a, Rpl17-ps9, Rpl18,
Rpl18a, Rpl22, Rpl23a, Rpl24, Rpl26, Rpl28, Rpl34, Rpl34-ps1, Rpl35, Rpl36, Rpl37, Rpl38, Rpl39-ps1, Rpl41, Rpl7, Rpl9, Rplp1, Rplp2, Rps10, Rps11, Rps12, Rps13-ps5, Rps16-ps2, Rps18, Rps18-ps6,
Rps20, Rps21, Rps23, Rps27a, Rps27rt, Rps28, Rps29, Rps4x, Rps8, Rps9, Rspo3, Rtraf, Slc25a5, Smim14, Snrpb, Snrpe, Socs7, Sod2, Sptssa, Srsf1, Srsf3, Tgtp1, Tkt, Tmcc3, Tmed9,
Tmsb4x, Tpt1-ps3, Tsc22d1, Twf2, Txnl1, Vamp3, Zc3h15, Zfr

Down-regulated or lower (210):
2900054C01Rik, 4932703K07Rik, Abcd3, Acly, Actr3, Adk, Akr1a1, Aldh1a1, Aldoa, Aldoc, Ap2m1, Apod, App, Arf3, Arpp19, Arpp21, Atp1a1, Atp1a2, Atp2a2, Atp5f1b, Atp5if1, Atp6ap2, Atp6v1a, Atp6v1d, Atp6v1e1,
Atp6v1g1, Atp6v1g2, BC024659, Bmerb1, Brk1, C78339, Cald1, Calm1, Camk4, Canx, Cbx3, Cct5, Cct6a, Chchd2, Chchd6, Chgb, Clu, Cntn1, Cox5a, Cox5b, Cpe, Cyb5a, Dclk1, Dhx15, Dmxl2,
Dnm1, E430024C06RIK, Eid1, Enc1, Etnk1, Fam13c, Fbxw11, Fkbp1a, Fmod, Frrs1l, Fth1, Gabra1, Gdi2, Glrb, Gls, Glul, Cycs, GM19420, GM3601, Gm867, Got1, Gpi1, Gpm6a, Gria2, H2az1,
Hars1, Hint1, Hmgcs1, Hnrnpr, Hsp90ab1, Hsp90b1, Hspa8, Hsph1, Idh3g, Ints6, Kalrn, Klc1, Krt12, Lamtor5, Lasp1, Lin7a, LOC100044508, LOC100046149, Lrrc58, Map1lc3a, Map2k1, Mapk1, Mapre2, Mapt, Mdh1,
Megf9, Mela, Mff, Micu3, Mllt11, Morf4l1-ps1, Morf4l2, Mrnip, Msl3, Psap, Myh10, Ndfip1, Ndn, Ndrg4, Ndufa12, Ndufb6, Ndufc2, Ndufv1, Nptn, Nrxn1, Nsf, Nudt4, Oga, Ogn, Olfm1,
Osbpl1a, Oxr1, Paics, Pfkm, Pfkp, Pgam1, Pgm2l1, Pja2, Pkia, Pkm, Pak1, Plcb1, Plcxd2, Pnet-ps, Ppia, Ppp2r5e, Ppp3ca, Ppp3cb, Prkcb, Prps2, Ptgds, Ptn, Qki, R3hdm1, Rab11fip2,
Ran, Rasgrp1, Rnf112, Snurf, Rnps1, Rps21, Rtn3, Septin5, Septin6, Septin7, Serinc1, Serpini1, Sgk1, Slc12a5, Slc25a4, Slc39a10, Smim10l1, Smim48, Snap25, Snap47, Snap91, Snca, Sod1, Sptan1, Srp14,
Stxbp1, Sucla2, Sult4a1, Synj1, Tafa2, Tagln3, Tm9sf2, Tmx4, Tomm20, Tpi1, Trim9, Tspan13, Tspan7, Tspyl1, Ttc3, Ttll7, Tuba1a, Tuba4a, Tubb2a, Tubb2b, Tubb4b, Tubb5, Uba2, Uba1, Ubb, Ubr3,
Vim, Vti1b, Wasl, Ywhae, Ywhag, Ywhah, Ywhaq, Zic1, Zwint
